# JNJ-1661010

Organism: Homo sapiens
Source: Enrichr library LINCS L1000 Chem Pert Consensus Sigs
Set type: genes differentially expressed after treatment with a drug or compound
Resource: https://maayanlab.cloud/sigcom-lincs/#/Download

Up-regulated or higher (244):
A2M, ACP5, ACTN1, ADAM9, ADO, ALCAM, ALOX15, ALOX5AP, AMIGO2, APOBEC3B, APOBEC3G, ARFGEF1, ARHGAP26, ARL6IP1, ATG3, ATP8B1, BIRC3, BPIFA1, C2CD5, C4BPA, CA2, CAMK2N1, CAPG, CASP7, CCL20,
CCL22, CCL5, CCR7, CD3D, CD48, CD52, CD9, CDH1, CEACAM5, CEACAM7, CENPF, CHAC1, CHORDC1, CLDN8, CLNS1A, CNPY3, COG7, COL5A2, COPS7A, CRABP1, CREB3L1, CRYBG1, CSTA, CTSH, CX3CR1,
CXADR, CXCL13, CYP4B1, DCSTAMP, DCT, DDX3Y, DENND1B, DIPK1A, DNM1L, DOCK10, DSTN, EFHD1, EFR3A, EGR2, EIF1AY, ELF3, ENC1, ENO2, ENTPD1, EYA2, FABP7, FBP1, FBXL14, FCER2, FHOD3,
FKBP9, FLNA, FOLR1, FOXF2, FXYD2, FXYD3, FZD2, FZD5, GABRP, GALNT12, GNPTAB, GPNMB, GPR65, GRB7, GSDME, HDAC9, HERPUD1, HLA-DQA1, HMG20B, HNMT, HPGD, HSPA8, HSPH1, IDH1, IFI44L,
IGSF6, IKBKE, IL1RN, IL2RB, IL7R, INAVA, INPP5F, IRF4, ITGB7, JAG1, JCHAIN, KCTD14, KDM5D, KRT23, LAMP3, LAT2, LCK, LCP1, LGALS2, LGALS3, LMNB1, LMO4, LPXN, LSM5, LSP1,
LY6E, MAGEA12, MAGEA3, MAGEA6, MAMLD1, MAP2K6, MAZ, MBOAT7, MCM4, MDFIC, METTL9, MLPH, MMP7, MNDA, MPHOSPH8, MS4A1, MSMB, MTMR11, MUC5B, MYBL1, MYCL, NCF2, NEDD9, NFE2L3, NKG7,
NKX3-1, NLRP2, NPIPB3, NR2F1, NREP, NTS, OPN3, PADI2, PAK1, PAPSS2, PCNA, PDIA3, PEA15, PFDN4, PGK1, PKM, PLAC8, PLCB1, PLEKHA5, PLIN3, PMEL, POSTN, POU2AF1, PPID, PRAME,
PTGES, PTN, PTPN22, PTPRE, PUF60, PYCARD, RAB11FIP1, RBM26, RBM3, RBM47, REL, RGS1, RLN1, RNASE6, RNF125, RNF128, RNF19B, RPS4Y1, RRS1, RTN2, SCGB1D2, SCNN1A, SCNN1B, SERPINH1, SFTPC,
SH3BGRL, SLAMF7, SLC2A3, SLC6A8, SMS, SMYD2, SNX7, SOAT1, SOCS1, SORBS2, SPINK1, SPINT1, SPINT2, SRC, STC2, STK38L, TACC1, TACSTD2, TBX2, THAP12, TM6SF1, TMC5, TMEM63A, TMX4, TNFSF10,
TOMM20, TOX3, TPI1, TPM2, TPM4, TRMT2B, TUBA1A, USP18, USP9Y, VDR, VEGFA, WFDC1, WNT5A, XCL1, YWHAB, YWHAE, ZNF160, ZNF274, ZNF652

Down-regulated or lower (245):
ABAT ABCB1 ABLIM1 ACAT1 ACKR1 ACKR3 ADGRG2 ADH1B ADIRF AEBP1 AGT AHNAK2 AKR1B10 AKR1C1 AKR1C2 AKR1C3 ALDH1A1 ALDH8A1 ALDOB ANGPT1 ANGPTL2 AOX1 APLNR APOC3 AQP1
AREG ARG1 ARHGAP29 ARHGEF10 ASS1 BAALC BASP1 BEX1 C1QTNF3 C6 CAP2 CASP10 CCN1 CCN2 CD163 CD34 CDO1 CERS2 CHRDL1 CILP CLDN15 CLGN CLU COL15A1 COMP
CP CPVL CRY1 CSGALNACT1 CTSO CXCL12 CXCL14 CYBA CYP26B1 CYTL1 DCN DDX39A DLC1 DNAJC12 DNAJC6 EFNA1 ELK3 ELL2 ELOVL2 ELOVL5 EMX2 ENPP1 F12 F13A1 F2RL1
FABP4 FAM216A FBLN2 FBXO11 FCGBP FIS1 FOLR2 GAL GAS1 GATM GC GCH1 GFPT2 GLUL GNAL GNG12 GPC3 GPR88 GPX3 GRIA2 GSTM3 GUCY1A1 HOXC6 HTRA2 ICA1
ID4 IFRD2 IL13RA2 IMP4 IMPDH2 INSM1 ITGA6 JAK1 JAM2 KHDRBS3 KIF13B KIF1B KLF9 KLK5 LBP LCN2 LEPROT LGALS4 LIPG LPIN1 LYL1 LYPD1 MAFB MAN1A1 MAP7
ME1 MEOX2 MFAP5 MFHAS1 MGLL MMP3 MN1 MRPS30 MSRB2 MTUS1 MXD4 NAT1 NBPF10 NCAM1 NDUFAF3 NLGN4X NNMT NPY NPY1R OLFM1 OLFML2B ORMDL2 P2RX5 PBK PCDH17
PCDH9 PCK1 PCSK1 PDE2A PDGFRL PDZK1 PELI1 PERP PEX3 PFKFB3 PLA2G2A PLP1 PLSCR4 PLTP PMP2 PON3 PPP2R2B PROM1 PRSS3 PTPRG QDPR RABAC1 RBP4 REEP1 REG3A
REXO2 RGS16 RHOBTB3 RNASE1 RPP40 RTN1 RXYLT1 S100A8 S100A9 S100P SCG2 SCRG1 SDC2 SELENOP SERPINB4 SERPINB6 SERPING1 SFRP1 SFRP4 SLC1A3 SLC2A5 SLC35D1 SLC39A14 SLC39A8 SLC75A1
SNAP25 SORBS1 SPARCL1 SPON1 SPRY1 SRM SRPX STK26 STMN2 STOM SV2C TAC1 TBC1D16 TCIM TCN1 TDO2 TECR TEX10 TFF1 THBS4 THSD7A TIMM17B TIMM9 TIMP4 TM4SF4
TMEM100 TMEM176B TNXB TSPAN13 TUBB2B TXNIP UBR4 UCP2 UGT2B28 VNN1 VSIG4 VWF WASF1 WDR19 XK XPO7 YIF1A ZDHHC14 ZEB1 ZNF423
